# BRD-K19220233_-666_HEPG2_6.0_h_10.0_um

Organism: Homo sapiens
Source: Harmonizome dataset LINCS L1000 CMAP Signatures of Differentially Expressed Genes for Small Molecules
Set type: small molecule perturbation
Association: gene-small molecule associations by differential expression of gene following small molecule perturbation
Measurement: gene expression by L1000 assay

Increased expression (79):
- COL1A2 (collagen type I alpha 2 chain)
- SKP1 (S-phase kinase associated protein 1)
- FGF13 (fibroblast growth factor 13)
- IGFBP2 (insulin like growth factor binding protein 2)
- HGF (hepatocyte growth factor)
- EFHD1 (EF-hand domain family member D1)
- PDCD4 (programmed cell death 4)
- SERPINA1 (serpin family A member 1)
- GALNT12 (polypeptide N-acetylgalactosaminyltransferase 12)
- EIF2S3 (eukaryotic translation initiation factor 2 subunit gamma)
- OLFML2A (olfactomedin like 2A)
- IGFBP5 (insulin like growth factor binding protein 5)
- VIM (vimentin)
- PSPH (phosphoserine phosphatase)
- H2BC5 (H2B clustered histone 5)
- COL3A1 (collagen type III alpha 1 chain)
- AEBP1 (AE binding protein 1)
- ADIRF (adipogenesis regulatory factor)
- NRP1 (neuropilin 1)
- SPINT2 (serine peptidase inhibitor, Kunitz type 2)
- SERPINA3 (serpin family A member 3)
- PLAUR (plasminogen activator, urokinase receptor)
- CCND2 (cyclin D2)
- ADGRF5 (adhesion G protein-coupled receptor F5)
- H1-2 (H1.2 linker histone, cluster member)
- CD36 (CD36 molecule (CD36 blood group))
- GALNT7 (polypeptide N-acetylgalactosaminyltransferase 7)
- CNN3 (calponin 3)
- 1060P11.3
- POPDC3 (popeye domain cAMP effector 3)
- NPR3 (natriuretic peptide receptor 3)
- CERS6 (ceramide synthase 6)
- GSN (gelsolin)
- TSPAN31 (tetraspanin 31)
- MGP (matrix Gla protein)
- PLAGL1 (PLAG1 like zinc finger 1)
- ANKRD36B (ankyrin repeat domain 36B)
- STC1 (stanniocalcin 1)
- BSG (basigin (Ok blood group))
- ACTR2 (actin related protein 2)
- GLUD1 (glutamate dehydrogenase 1)
- ZSCAN18 (zinc finger and SCAN domain containing 18)
- TMEM158 (transmembrane protein 158)
- SULF1 (sulfatase 1)
- GPM6A (glycoprotein M6A)
- EMP1 (epithelial membrane protein 1)
- SCD (stearoyl-CoA desaturase)
- NID2 (nidogen 2)
- NEBL (nebulette)
- NT5E (5'-nucleotidase ecto)
- SSR3 (signal sequence receptor subunit 3)
- COL6A3 (collagen type VI alpha 3 chain)
- MAPKAPK3 (MAPK activated protein kinase 3)
- ADD3 (adducin 3)
- POSTN (periostin)
- RIDA (reactive intermediate imine deaminase A)
- EIF5A (eukaryotic translation initiation factor 5A)
- COL11A1 (collagen type XI alpha 1 chain)
- CDH11 (cadherin 11)
- PRSS3 (serine protease 3)
- PCOLCE2 (procollagen C-endopeptidase enhancer 2)
- CA1 (carbonic anhydrase 1)
- SNX10 (sorting nexin 10)
- IQGAP1 (IQ motif containing GTPase activating protein 1)
- SERPINE2 (serpin family E member 2)
- TPD52L1 (TPD52 like 1)
- CA4 (carbonic anhydrase 4)
- GNS (glucosamine (N-acetyl)-6-sulfatase)
- CYBRD1 (cytochrome b reductase 1)
- THBS2 (thrombospondin 2)
- CHI3L1 (chitinase 3 like 1)
- COL5A2 (collagen type V alpha 2 chain)
- RUBCNL (rubicon like autophagy enhancer)
- YWHAZ (tyrosine 3-monooxygenase/tryptophan 5-monooxygenase activation protein zeta)
- ABCA1 (ATP binding cassette subfamily A member 1)
- CD24 (CD24 molecule)
- ASPN (asporin)
- ENPEP (glutamyl aminopeptidase)
- SPARC (secreted protein acidic and cysteine rich)

Decreased expression (180):
IGKV1-5, THAP11, USP1, FASTKD5, IER3, TSC22D2, RPP38, RANBP2, NRIP1, BLCAP, UTP3, ZFP36L2, ZNF263, ADO, SLC30A1, TMPO, TGIF1, CENPA, PPRC1, ZNF318, SF3B4, GABPB1, MECOM, GRWD1, CCNA2,
TRIM32, CDR2, MAT2A, NKX3-1, NRBF2, SGK1, MSANTD2, OBI1, SMAD7, FRAT2, METTL18, CITED2, RNF111, SESN1, ID2, DNAJB1, TAF5, RBM7, TEFM, PDS5B, TEX10, SLC6A14, SMAD3, IMP3, SMAD1,
AURKA, POGK, CHORDC1, LAT2, FEN1, PPFIBP2, PRR7, HOXA5, SOX4, CADM1, TWNK, SUV39H1, WIPF2, HOPX, TNFRSF21, XBP1, COG2, NXT1, SNRK, LCMT2, INPP1, NUP50, WEE1, RBM15, PALB2,
BAMBI, GAS1, CDC25A, DUSP6, MAK16, MSH6, PLK2, NFYA, SETD5, KRT14, HSPA2, MRFAP1L1, HSPA1A, ISG20L2, C1R, GNAS, NOP16, SERTAD2, RBM14, DPT, FOXO3, SLC61A1, RAP2B, CDCA4, KIF2A,
RANBP6, MTF2, RUNX3, FEM1B, CCNF, PHLPP1, ZYX, SPATA2, GTF2E1, RHOB, JMJD6, NFIL3, BTG1, SLC38A2, CSRP1, UMPS, SCAF8, MED17, SERPINB3, CDKN2AIP, H2AX, RRP12, NGDN, NUP98, HSPH1,
ZNF202, GSPT2, GTF2B, TIMM9, DNTTIP2, BAG3, THUMPD1, GPATCH8, NEDD9, CEBPB, KRT17, CKS2, GTSE1, TSKU, LYZ, MARCKS, KAT6A, MYC, SACS, ADNP, COIL, CEBPA, KHDC4, TFAM, AKR1B10,
SPRY1, JCHAIN, BASP1, HMOX1, GEMIN4, NUP62, KEAP1, NUFIP1, BCL6, ZBTB1, NXN, AVPI1, CEBPZ, STK17A, POU2AF1, SRSF7, DUSP7, RIOX1, PLK1, ZCCHC2, NET1, RBM12, RRS1, ATMIN, TUBA4A,
HSPA8, IFI16, DDX28, LSG1, FOXO1
